Organism: Mus musculus
Source: Enrichr library HDSigDB Mouse 2021
Set type: gene signatures collected for Huntington's disease research
Resource: https://www.hdinhd.org/

Genes (13):
- Adora2a (adenosine A2a receptor)
- Penk (preproenkephalin)
- Arpp21 (cyclic AMP-regulated phosphoprotein, 21)
- Rnf152 (ring finger protein 152)
- Krt9 (keratin 9)
- H2ac19 (H2A clustered histone 19)
- Col6a5 (collagen, type VI, alpha 5)
- Pde1b (phosphodiesterase 1B, Ca2+-calmodulin dependent)
- Ide (insulin degrading enzyme)
- Plk5 (polo like kinase 5)
- Nnat (neuronatin)
- Ptpn5 (protein tyrosine phosphatase, non-receptor type 5)
- Egr3 (early growth response 3)

Gene set: Genes Changed In Striatum Of 4 Week Old R6/1 Vs WT GSE139847
Study: GSE139847
